# EGR4 KD HUMAN GSE40558 CREEDSID GENE 3030 DOWN

Organism: Homo sapiens
Source: ChEA3 benchmark signatures
Content: genes that go down after a single transcription factor is knocked out, knocked down or overexpressed (GEO study)

Genes (292):
PIM1, KDSR, SPATA7, BEND7, PCBP3, FBXO10, CAST, MIR31HG, TIFA, ADGRD1, CASC11, CCDC85A, DYRK2, OR10A2, FBXL2, TXNL4A, TCP10L3, FBXL5, ASAP2, TENM4, SESN2, TBC1D2B, BRMS1, BBOX1, STMND1,
PPM1H, TUBD1, ZNF432, METTL8, YWHAQ, CD8A, SNORD114-3, SPMIP11, REPS2, HNRNPA1, MSH2, PALM3, OAS3, COL19A1, BASP1-AS1, EXO1, HLA-DPA1, POLR1B, WNT9A, PANK1, PPP1R14C, P2RY1, ARID3A, HMGA2, THOC3,
KCNS3, NPY, LCOR, DDX25, F2RL1, LPAR6, RAB15, AMDHD1, POMK, ENTREP1, TP53I3, SCN4B, NSA2, FKBP1A, NPHP4, LIMK1, MED22, ASF1B, IZUMO2, POLR1F, WNT10B, DLX5, RAP2A, FABP12, DSTYK,
MREG, PLCG1, ACOT12, BEND3, EIF2AK3, EPHX2, FHOD3, PCDHA11, MEIS2, RNF182, ZNF83, HES7, SLC6A15, MRAP2, TNFRSF11A, ZNF90, SYNDIG1, HMG20A, WIPI2, WDR64, ASAP3, MBOAT1, TSPAN18, ARHGAP21, TNFAIP8,
ST3GAL6-AS1, CSF1R, TLR3, XK, CD276, NUDT11, PRDX4, MAP3K4, TMEM230, SORD, CDCA7L, IFFO2, GBA2, BACH2, OR6N1, HTRA1, DPY19L2, P4HA3, AHNAK, MAT1A, GPR161, ATP8A2, TCF7L1, SLCO1B1, NHS,
JAM2, RPL22L1, VPS51, APPBP2, PARP3, NNT, NME8, CXCR4, TNN, PURPL, FRMD3, DSCAM-AS1, GTPBP1, GLI3, HNRNPA1L2, IRX3, ACTR10, SAMD5, MANEAL, IFT122, PRDM13, RGSL1, CRKL, PCTP, RABL2A,
TNFRSF10C, TFPI2, DOCK11, SUGT1P3, DCD, INKA1, BNIPL, MYH15, SNTG1, FAM174B, SLC44A3, MAOB, TCL1B, GUCY1A1, NEU2, CEMIP2, FNBP1L, GAD1, GMPS, EGR4, LMO3, SAT1, STMN2, THBD, PGM2L1,
SLC25A15, MYB, FXYD3, TMEM100, TMEM163, NCEH1, CALR, PODXL, LINC01094, AAGAB, ZC3HC1, DCAF17, PRODH, SHANK2-AS3, DDC, RETREG1, PLA2G7, NR3C2, NKD1, LINC00342, ADGRL4, MMACHC, CPED1, PLEKHH1, CALCRL,
TLCD4, CEP44, HABP2, CA2, SERPINI2, PABPC3, MYL6B, NDUFA13, STARD13, PGM5-AS1, TRPC3, GAS1, ZBED2, CCNB1, NCOR2, LRRIQ1, PTAR1, SHISA3, STAP2, RAET1E-AS1, SOCS5, GIMAP2, AIF1L, TSPAN12, VGLL4,
NALF2, STAU1, TM4SF1, PTPN23, TGFBR3, ORMDL2, ETFDH, ZNF556, NDUFAF6, PROK2, WDR83, MAGEL2, TTTY8, RAB2A, LGALS7, GINS1, ARIH2, PIWIL1, CRX, RPL23AP32, RUBCNL, CILK1, KIAA1549L, SH3PXD2A, BEAN1,
ZNRF3, FAM187B, HEXA, NSG1, DENND6A, SCCPDH, SOWAHC, SMIM13, SCG5, CMTM6, MPV17, SLC30A5, CXXC4, NDUFAB1, ABITRAM, MMP28, COPRS, PDIA3, IGFL2, ELOVL7, OR51B5, AGMO, CLDN23, RET, BIK,
GPX3, BEX5, CASP1, DNAAF1, SYNE3, SPOCK1, LTK, COX6A2, TTC4, DMRTC1, EIF2AK4, UCP1, SLC9A2, SIX6, FXN, SERINC5, POC1B
